Organism: Homo sapiens
Source: Harmonizome dataset LINCS L1000 CMAP CRISPR Knockout Consensus Signatures
Set type: gene perturbation
Association: gene-gene associations by differential expression of gene A following perturbation of gene B
Measurement: gene expression by L1000 assay

Increased expression (249):
EIF1AY, RPS4Y1, KDM5D, CDC20, FGFR3, SYNGR3, DCXR, PHLDA1, TFPI, CDH1, SPARC, DLGAP5, TXNIP, KRT15, MT1X, SLC37A4, ZNF586, GPX3, MAGEA3, BUB1, ADD3, GPD1L, MT1G, TRIM28, NHERF1,
CXCL12, INSIG1, TMT1A, UBE2S, LBH, GALNT10, LMNB1, DDX3Y, CCNF, SDC1, TP63, LSM2, ANXA6, SIRT3, RUBCNL, TXLNA, ESD, KLHDC2, IGFBP5, SPRED2, ALDH5A1, SFRP1, MT1HL1, CHKB, NUCKS1,
SYNE2, NT5E, COL11A1, ARG2, LBR, CRYBG1, HMGCR, HBB, SLC25A15, MDFIC, RPS5, CYP26A1, MT1F, CDK14, MT1H, BIRC5, ID1, HSPA8, DCK, CTSZ, SERPINE2, GATD3, MRPL12, SPINT2, OGFOD3,
ZDHHC4, KIFAP3, MDK, MT1E, PAN2, TRMT5, CCL5, UBE2M, AZF1, SLC6A8, DHCR24, GNPTAB, ALCAM, ACSM3, TM7SF2, CCNA2, PRIM1, NQO1, CTNNB1, ELOVL6, G3BP1, MZT2A, DDIT4, HNRNPL, PER3,
HMMR, ANKS1B, TSPAN4, USP9Y, SCN3A, NIPSNAP2, MARCHF8, HMGB3, ZNF217, ADGRG6, JUP, PDGFRA, RNASE6, ZFP36L2, ZSCAN18, SNX10, RBBP4, KPNA3, METRN, FAM111A, SLC16A1, ANPEP, ASH2L, NCOA2, CLEC11A,
NETO2, TOR3A, CSTA, TSPAN7, CST3, GLOD4, PPP3CB, SLC2A4RG, TICAM1, ZNF264, ADCY3, XRCC5, EIF5A, NDC80, TTC3, LIG1, GNG7, PRF1, HLA-DOB, ECI2, RPA2, B3GNT1, TMX4, JCHAIN, PRKCA,
IL7R, TMEM158, CAND1, CDC42, LXN, WIF1, ACOT7, PCTP, SLC38A10, MAD2L1, SLC4A1, ZNF606, FABP6, DUSP9, TPX2, FABP1, DCAF11, PDGFC, CBR4, CSGALNACT1, SRBD1, APOBEC3B, MMP16, TBX2, ID3,
KRT5, MRTFB, FEZ1, HEPH, KCNJ16, FLOT2, NPY1R, CPQ, PLEKHF2, PTPRN2, CDC42EP4, UBE2C, FOXG1, AQP1, SMARCA4, LGALS13, IMPDH2, SET, PLCB1, LTBP1, PIP4K2B, DKK3, NUP37, RNASEH2A, IFITM1,
PATZ1, KRT14, H1-10, PRKD1, UNG, ZNF274, SLC27A5, MDC1, PCYOX1L, KIF4A, JADE2, TARDBP, MYL9, IMPA2, JAG2, ADI1, C1QL1, GET1, GLUD1, GLDC, AKAP7, NEDD4, MYB, MBOAT7, FASN,
BCL11B, RFC5, SNRNP40, PRKDC, RSBN1, PFKL, CDK1, LY75, EPCAM, UGT2B28, PUF60, VWF, CD93, CRISPLD2, PGAP2, SRPX, GAMT, TMEM106C, NBAS, HS3ST1, TMEM106B, GSAP, TTC19, CDKN1B

Decreased expression (250):
SSBP2, CHAC1, MAP7, WDR7, PLAAT3, TIMM22, ASS1, NEAT1, NUDT9, SCGB1D2, BMP4, MVP, ATF3, KLF6, DCLK1, RND3, SCGB2A1, SPINK2, XIC, CXCL8, LPAR1, RGS5, FHL2, MTUS1, PRPF4,
LIMCH1, SCGB2A2, AKR1C2, KLF4, MBL2, RTN2, PRSS23, GADD45A, WASL, ZDHHC6, HMOX1, TCEAL9, H1-2, KHDRBS3, GPRC5A, AHNAK2, OLFML2A, TM4SF1, LUM, NR4A2, RFTN1, EGR1, ARMCX3, IFI44L, SMC1A,
S100P, MIR22HG, TCTA, PDGFD, TLR4, TOX3, THBS4, STMN2, TYMP, VAMP1, HERPUD1, ABLIM1, MGLL, SERPING1, KCND3, KRT23, LARP6, ZIC1, ZNF536, PCLAF, JMJD6, ISG15, PIEZO2, MCM2, REEP1,
PLA2G2A, H2AC6, TXN, INSM1, TNFSF10, ABCA8, RGS2, EGR2, H2BC12, GULP1, ATP6V1G1, EIF5B, GOLM1, GNAI1, CD14, RABGGTB, SLC1A3, GAREM1, DOCK9, LGALS3BP, SLC31A1, REXO2, DUSP5, IL32, SLCO3A1,
GABRE, AMOTL2, EPB41L3, SOX9, CCND1, MYBPC1, MFAP5, GPR37, MYRF, DMTF1, TUBA4A, IFI27, INA, FAM120A, AKR1C1, PTK2, TMSB15A, ALDH1A3, NUPR1, H2BC5, HSPA1A, CD36, ARHGAP29, DKK1, LCN2,
EIF6, CTTN, RAB7A, SYT1, PPP1R15A, SGCE, RET, C3, TUFT1, MX1, FABP5, CDA, AGAP1, NARS1, SCG5, VAMP8, AKR1C3, AKR1B10, MAOB, YRDC, CTSA, VPS4B, DCTN6, JAM3, GDF15,
SLPI, SLC7A11, SOCS6, CST6, IGLL1, TSC22D2, RAB9A, MEOX2, FOSB, STAT1, CHGB, EMC7, PTPRM, FNDC3B, DDIT3, CHRNA3, ZCCHC2, MCL1, IFI44, NPAS2, EIF1AX, CCL8, MAB21L1, PRSS3, PLOD2,
CX3CR1, FRY, ARHGDIB, PKD1P1, FNBP1, DNAJC2, CAPN6, DAAM2, MAFG, CTBP2, SLC31A2, UQCRH, RNF167, CHGA, RBPMS, IRS2, TBC1D8, EGR3, PAM, TXNL1, RGS3, PRKAR2B, MPPED2, GBP2, RAD23B,
CEBPB, CHRNA1, KLK6, BASP1, APOD, TAF9, S100A9, HSPA6, ACTC1, CYB5A, ADAMTS5, STAB1, RTN4, HSPA5, CYP1B1, CREM, LAMTOR3, CUX1, POPDC3, MKNK1, VLDLR, ASAP2, MEG3, TSPAN12, BMERB1,
IER5, IFIT1, PDCD6, CCL2, EGLN3, DAPK1, FKBP11, RRAS, CIDEC, C3orf52, CXADR, SLC35G2, WBP11, CFB, MYH3, ADIPOQ, ELOC, CCR1, SH3GL3, CD55, TM4SF4, IGF2R, PELI1, NPIPA1, PEA15

Gene set: MUS81
MUS81 structure-specific endonuclease subunit.  (NCBI Entrez Gene Database, 80198)
Link: https://ncbi.nlm.nih.gov/gene/80198
